# Genes Down-Regulated In The Astrocytes Of zQ175 KI Mice Vs WT At 12 Month Old GSE124846

Organism: Homo sapiens
Source: Enrichr library HDSigDB Human 2021
Set type: gene signatures collected for Huntington's disease research
Resource: https://www.hdinhd.org/

Genes (1043):
HTT, USP41P, SACS, RIN1, CYFIP2, ADCY5, KLF9, SGK1, SORCS3, YPEL2, DIAPH2, LRRC34, DNAJC2, TMEM131L, NCKAP1, NPTX1, NRG2, CAMK2B, KLK8, PTCD1, MAFF, MTCL1, SNCA, PPP1R1A, PPP1R9B,
LPCAT4, CYP2A13, TIAM2, PNP, ADGRB2, SPATA2L, DOCK3, PMEPA1, SH3RF3, NOMO3, SHANK3, MEF2D, RGS8, NUB1, HPCAL4, ATP2B2, ADGRL1, VTI1B, SSBP3, ARHGDIB, CA12, PCBP3, GSK3B, UBE2L6, CYP4F12,
RNF169, KRT10, DNMT3A, CALML4, SRA1, CLSPN, ZSWIM6, PLEKHA5, N4BP1, BLVRB, DGKZ, PRKAG2, DOK4, SOWAHA, IGSF9, FRMD6, INPP5J, MEI4, RNF6, PPP1CA, KCNAB1, SLC4A11, PLK5, OR2Y1, LRTM2,
IPPK, DHRS3, UNC79, ST3GAL5, INF2, IGSF9B, TOMM70, ANKRD50, GPR155, EPHA8, STK32A, KDM4B, BCL11B, IFIH1, FOXG1, NSG1, HTR2A, RPS6KL1, TMEM200B, SLC25A22, GNAL, KDM7A, ADCY3, AUTS2, SELENOI,
FRMPD2B, ABI1, DCP2, IMPG1, PPP3CA, VWA7, ANKRD35, CHST1, AXDND1, SMYD5, KCNF1, PPP1R37, DMTN, ETNPPL, CPNE9, IFIT3, INKA2, SPIN1, ZBTB8A, AGAP3, RGS14, REM2, MARK2, GPRIN3, PI4K2A,
DEK, ENOX1, RNF157, FAM110B, FAM184B, MN1, IMPDH1, EML5, ANXA8L1, LYNX1, ZBTB21, PLK2, MAPK4, MRTFA, DDN, EPYC, GRIN1, KCNB1, ACTN2, GPR83, FZD3, ZC3H12B, AKAP5, TBC1D20, AKAP9,
ZBTB17, KCNQ2, PLVAP, ACVR1, NEDD4L, CNTNAP5, HRK, KIT, FBXL16, KCNIP2, NIN, ARHGEF2, KCNA5, KCNH4, PCP4L1, TPST1, TEF, EGR3, CNTNAP3B, PRPH, FRMPD2, SNN, SHISA9, ZBTB18, PPP2R2A,
RSAD2, ACTN1, IL20RA, EPPK1, MYO3B, RNF8, PDE1B, ADARB1, CALM2, AKAP11, CRYBG3, JCAD, NMNAT2, NCDN, MCHR1, NOD1, PCDHGA8, KCNK13, ZNFX1, ARHGAP10, CELF1, COPG1, GDPD5, AKT3, SLC9A5,
RASGEF1A, FMNL1, CACNG1, SUB1, FAM20C, RBFOX3, FOXO1, ISG15, ACVR1C, SKIL, PDXK, OTUD7A, ARHGEF9, RNF31, IL17RC, ZNF385B, TACC1, DGKH, DLG4, NOPCHAP1, ASB2, PPP1R1B, LRRN2, DGAT2, UPB1,
CNTN5, SERTAD4, RHBDL3, NPTN, DDX24, SERPINE1, PPARGC1B, PER1, SCRN1, SCAMP1, ZFYVE28, OSBPL8, KLF16, SLC9A2, CALM3, CCM2, DMKN, SDR39U1, PNMA8B, GIPC2, OBSCN, CAMKK2, CD24, BRWD1, RASGRP1,
PWWP2A, HS3ST2, HMGCS1, ATL2, PPP4R4, MMP17, ASIC1, RASD2, LGI4, ZNRF1, NAB2, SCN2B, SH2D5, GPR6, OGA, B3GNT2, SEC14L1, RGS2, MAP3K3, RAPGEF2, ARHGAP33, CALN1, CROCC, NUS1, EGR1,
INHBA, PFKM, MPP1, TPM2, ZNF831, ADD2, GPR26, HECW2, PDPK1, CPLX2, HSPB1, SCARB1, TMEM132B, KCNV1, RBP4, DDI2, SMARCD1, INPP4A, STARD10, REEP1, ICAM5, SLC32A1, RPUSD1, ANKRD33B, ELAPOR1,
GNL1, GPR139, PPP2R5D, ZSCAN26, GRID1, PHC2, SCMH1, ERICH3, LONRF1, ERCC6, TNIK, PSD, RSPO1, GRIK2, ZNF208, KAZN, LRRC4C, ARPP21, LMTK2, TSC22D1, GRIN2A, CLVS1, FFAR3, SEPTIN5, CYP4F3,
RMND5A, CARM1, ADCY9, RRAGD, THEM6, ATF6, NR1D1, DPH5, GABRD, IL34, PLCB1, PDYN, RBM12, CACNA2D3, IFRD1, KIAA0232, RARB, TTC19, PLD3, CLIP4, SMG5, KLHL2, NBEA, NTRK3, ZNF729,
MAN2A1, UNC13C, SOWAHB, FST, SPOCK3, TTLL11, CAMK1D, ARG2, WDR33, VEGFA, SFN, FLRT3, ANO2, DAXX, GPR63, SOCS2, USP28, NR4A3, IRF2BPL, PCDHB5, MYD88, P4HA1, LYST, PPP1R12C, BCR,
SEZ6, DUSP1, FIBCD1, PROZ, ASPNAT, PRRT3, POU3F1, TAGLN, CYP2A7, THRSP, ACTG1, CTXN1, IGSF8, MGAT4B, CYLD, CERS6, LZTS3, MCF2L, RGS4, CD4, PITPNM2, EPB41L1, MYH7B, CHRM4, SPEG,
DAGLA, RYR3, PLEKHA6, ILRUN, MYH10, PKNOX2, CIT, HMGA1, SLC16A6, GPCPD1, SLMAP, DGKB, PDPK2P, ACTR3B, CAMKK1, CCDC187, ST8SIA3, GGA2, NOD2, PCDHGA6, GZF1, KCNQ5, ID4, TLNRD1, CX3CL1,
CAMSAP1, CYP4F11, PCDHGB2, CALM1, SIK2, RAP1GAP, PCDHGB6, CACNA1C, PLXND1, DLG2, RIMS1, PGRMC2, CLEC12A, FKBP5, ACY1, CNIH2, MAS1, NLGN1, CNST, CDK5R1, SYT12, CDH9, RPS6KA2, STK32C, PRKCI,
FGF14, RASGEF1C, NAT14, CNKSR2, RPS6KA4, NREP, RASGRP2, RHOBTB2, KIAA1549L, FAM219A, RERG, CHST11, PLEKHG5, RBM43, MSMO1, SRRM3, IQGAP2, DRD1, NPAS2, KIAA0753, DAPK1, GRIK3, MYT1L, FRRS1L, UBTF,
PAK6, VAT1L, CIMIP2C, RPS19, BAG5, ZNF365, MX2, NEURL1, RUNX1T1, ACAA1, PAQR9, IER5, MCTP1, TENM2, DNAJC7, NANOS1, TMEM184B, FAM163B, HRH3, GAREM1, GMEB1, CD274, IL33, GPR158, JPH3,
DOCK4, DZANK1, GRM5, CDK5R2, STARD4, ICOSLG, CEP126, AP1S1, IFRD2, ERF, CHST15, GHITM, DAB2IP, PCDH7, SIK1, ATXN1, PTCHD1, CAMK2N1, GIT1, SMARCD3, BUB1B-PAK6, PRKAR2B, GRM1, CYP2A6, SRM,
TREX1, CACNA1I, AREL1, DRD2, FOXP1, YWHAZ, GAL3ST3, THSD7A, SYT14, COL19A1, PENK, PDZD2, CDK17, RAB3IP, ANXA8, HTR1B, SEMA7A, JOSD1, PLXNA2, CNTNAP3C, LRRC32, PPP6R1, KCNJ11, NHSL2, R3HDM4,
PHEX, PPP3R1, CCL7, SOCS5, ZNF180, C2CD2L, ZNF878, PPP2R2C, RCAN1, PRKCE, HSPH1, OSBP2, KCNH1, ZNF91, CHCHD4, MAPK8, HIPK4, GGA3, KCTD16, MGAT5B, KALRN, KCNJ2, ANKRD63, DYM, MAP3K10,
ACE, PML, TTL, ACAP3, GALNT18, PIK3C2B, SYTL5, CCDC149, KCNA1, NCS1, GCNT2, PDP1, IER5L, PAPLN, GSG1L, CRISPLD1, AGFG2, KRT222, ATP8B2, PDE2A, FGF3, TOMM20, RAP2B, SYNE1, SYT2,
SLC1A1, SLIT3, USP18, LZTS1, RNF112, RYR2, ZNF382, BRINP2, SBNO1, ABL2, IGF2, SLFN11, PPP1R2B, MAPK1, NECAB2, TPM1, CNTN4, BCL7A, RALGPS2, CMPK2, SMAD4, KCNH7, ADAR, ITIH3, UBQLN4,
TRAFD1, CA11, C1QTNF4, NDFIP2, CPNE5, SH3PXD2A, RGS9, NETO1, FDFT1, JUNB, STX1B, AVPI1, GNB5, SNW1, RUNDC1, CSMD1, PTHLH, SYT6, LIMD2, KCNQ3, DCLK3, PPP1R13B, ATP2A2, ARHGAP27, TRIM46,
SNX25, ZMYND8, CAP1, KRT9, NPTXR, NEXN, ITGA5, TDRD7, PXDN, CTTNBP2, LDLRAD4, CRTC1, TRAIP, PTX3, GMPR, KCNT1, ARF3, IGFBP6, SRF, SPATS2, MBTPS1, KIF5C, PLPPR1, KCNH3, SRPK1,
RBCK1, PDE4B, ATP2B1, EGR4, SYT10, ANO3, MRTFB, UNC5A, PKIG, EFCC1, IGFBP4, HOMER1, ITPR1, PRKCZ, CHRNA4, KCNJ4, PPP1R16B, KLHL40, GRM4, TMEM132A, RASIP1, MARCHF4, LRRTM1, TESC, TMEM121B,
GASK1B, SYNDIG1L, PPP1R2, ARL4D, ASPHD1, SPINT1, MAPK14, AGAP2, IFIT2, RGS7BP, CACNG2, NOMO2, TLCD3A, CYP4F2, AGO4, KDM3A, FHIP1B, CHRFAM7A, TSPOAP1, SERPINA9, BAZ1A, PCSK2, ARHGEF15, TTC9, ANKK1,
DPF1, WSCD2, NRXN3, RAB15, OGFRL1, PLCH2, ARPP19, SPRED1, NPTX2, ABLIM2, ROCK2, NIBAN2, EFNB2, HPS4, TBC1D8, NFKBIZ, SMAD3, PFKP, JAKMIP1, ZNF99, SLC8A3, IDO1, CCR6, RANBP2, TBC1D30,
HPCA, KCTD17, KCNA4, ADRA2C, RAB40A, ENC1, ERLIN1, STK26, DHCR24, CAMK4, PLCXD1, FAM78A, SLC9A1, DUSP7, GLCCI1, CHTF8, LRRTM3, CACNB2, ROR1, SLK, DCLK1, CDKL5, SLC24A4, SH3BGRL3, DERPC,
PTK2B, SLC25A25, PEG13, NPHP4, SLC24A2, SH3RF2, TGFA, FAM135B, STRN, RYR1, RPS6KA5, HVCN1, XBP1, GAS7, WIPF3, AP1AR, ERC2, KCNK2, DTNB, SEC14L3, IVNS1ABP, PACS1, FDPS, GPR42, HS6ST3,
GRIA1, CBFA2T3, DLGAP2, SV2C, KCNIP3, PRKCB, FSTL4, HTR1D, MINK1, MYO1B, TNC, MCM3AP, LCAT, PPP1R7, FLYWCH1, GRIN2B, ADORA2A, CCNO, PJA2, MAST3, MYO5B, CRYBG1, PCP4, MUC13, COBL,
SOCS7, GRIA2, JPH4, RAB6B, LMO2, HLF, PCDH17, PPP1R2P1, SORCS2, RASGEF1B, ARHGAP20, SCN4B, PPTC7, CAMKV, MAFA, FBLN5, OTULINL, PDE10A, CACNA1E, MADD, CSRNP1, BANK1, DGKI, NGEF, SLC22A3,
CDHR1, SYT9, CYP46A1, PLXDC1, NRGN, PITPNM3, GRIPAP1, LINGO3, LRRC10B, SSBP4, SUN2, CDH4, HTR4, FSBP, MYO5C, DNAH1, TRIM37, RASL10B, CACNG4, ITPKA, KBTBD11, TAMALIN, CHN1, RXRG, BRINP1,
DUSP14, PDE8B, OGFR, RAB40B, ITGA9, CDK19, WSB2, SNTB2, CEBPA, TGM1, AJM1, TMOD1, PPP1R9A, MXD1, RBFOX1, CNTNAP1, INSYN1, CHGB, SYNDIG1, TIAM1, SSTR5, NOMO1, GNG7, ANKS1B, FNBP1L,
GPR88, JADE2, KCNH5, RTN4RL1, CRACDL, PTPN7, LDHA, LIN7B, RAP1GAP2, RADIL, ZNF107, DIRAS2, CLDN11, SYNPO, AJAP1, RPL22, CBR3, DYNLL1, SMPD3, DOC2B, ZNF804A, NETO2, SNPH, COL6A1, WNT8B,
MAN1C1, ACKR2, TWNK, N4BP3, RAPGEFL1, DRC11, CCDC92B, CAMK2A, CRISPLD2, ELMOD1, SLFN13, LYNX1-SLURP2, KCTD1, LRRK2, GPX6, TCTN1, TPD52L1, COCH, SPATA13, SRXN1, SRGAP1, SAMD1, CHRM1, LRRC7, PRMT8,
CACNG3, ACVRL1, BMP2, KSR2, WDR54, CDC42EP3, TRIM9, TMPRSS6, RAB40C, TUBA4A, ABI3BP, ASS1, TTC3, GFOD1, MX1, JAG1, PTPN5, GABRA4, SCUBE3, SIPA1L1, S100PBP, TUBB6, RNF150, RIC8B, AFF3,
SMURF1, PER2, TOR3A, ADAMTS3, ME2, ARHGAP32, TDRP, EPOP, UPF2, CLMP, SYNGAP1, RAB40AL, KITLG, WFS1, CNTNAP3, INSIG1, CAMK1G, LAMP5, SLC8A2, HRAS, SHISA7, PHYHIP, TMEM158, TRANK1, PDE8A,
NDRG4, MEIS2, GRIA3, AMZ1, BAIAP2, ASPHD2, HMGCR, ABI2, KCND2, FHIP2B, ZMAT4, PGBD5, EFR3B, DLGAP3, TRERF1, CACNB1, ZFPM1, YJEFN3, LLPH, SBSN, PTPRVP, CIART, PDE7B, CMYA5, SYNPO2,
GALNT17, CDH8, TSPYL5, ZBTB7A, SHB, CNR1, PTCH2, TXNIP, MTUS2, PHF24, PHACTR1, SACK1D, KIF17, GADD45G, MYH7, PWWP2B, CHRNA7, KLHL34

Study: GSE124846
